tocainide-2931
Homo sapiens, Harmonizome dataset CMAP Signatures of Differentially Expressed Genes for Small Molecules

Set type: small molecule perturbation
Association: gene-small molecule associations by differential expression of gene following small molecule perturbation
Measurement: gene expression by microarray

Increased expression (100):
ADA2, ADAMTS5, ADAMTS7, ANGPTL2, ANKRD6, AOPEP, ATG10, B3GNT1, CAPN15, CAPZB, CC2D1A, CD79A, CDCP1, CES3, CFAP45, CLCF1, CLCN7, COL10A1, CRABP2, CRHR1, CROT, CTNND1, CYP27A1, DCAF4, DHRS12,
EEIG1, EFNA5, EHD1, FAS, FOSL2, FUT2, GAD2, GAL, GPR107, GPR20, GRM7, HIGD2A, HOXB9, ICA1, IDH3G, IFNA16, KAT8, KAZALD1, KHSRP, LAMB4, LRRC41, MAX, MC2R, MCAM, MED31,
MMP14, MYOZ1, NOC2L, NPTX2, OSGIN2, OTUB1, PACS1, PBXIP1, PHF1, PPP2R5B, PTAFR, PTEN, PTPN11, RAB40A, RAB40AL, RASGRP2, RRBP1, S100A8, SCIN, SEC61A2, SETD1A, SIGLEC7, SIRT6, SMARCD1, SPATA20,
SPHK1, SRRM2, STX2, SUN1, TAFAZZIN, TAOK2, TAS2R1, TBX6, TCL6, TIMELESS, TK2, TLN2, TNS1, TRIM62, TRPC5, TSPAN9, TUBA3C, TYMP, ZBTB7A, ZER1, ZMIZ2, ZNF202, ZNF235, ZNF76, ZNF862

Decreased expression (97):
- ACP6 (acid phosphatase 6, lysophosphatidic)
- AEN (apoptosis enhancing nuclease)
- ARAP3 (ArfGAP with RhoGAP domain, ankyrin repeat and PH domain 3)
- ARHGEF1 (Rho guanine nucleotide exchange factor 1)
- ASB7 (ankyrin repeat and SOCS box containing 7)
- ASPN (asporin)
- BIRC3 (baculoviral IAP repeat containing 3)
- BPI (bactericidal permeability increasing protein)
- CCDC186 (coiled-coil domain containing 186)
- CD101 (CD101 molecule)
- CD180 (CD180 molecule)
- CDK6 (cyclin dependent kinase 6)
- CHMP6 (charged multivesicular body protein 6)
- CHRNB1 (cholinergic receptor nicotinic beta 1 subunit)
- CPTP (ceramide-1-phosphate transfer protein)
- CSF1R (colony stimulating factor 1 receptor)
- CYSLTR1 (cysteinyl leukotriene receptor 1)
- DCAF13 (DDB1 and CUL4 associated factor 13)
- DENND5B (DENN domain containing 5B)
- DGKG (diacylglycerol kinase gamma)
- DHRS3 (dehydrogenase/reductase 3)
- DNAJB2 (DnaJ heat shock protein family (Hsp40) member B2)
- EGR2 (early growth response 2)
- FAM174C (family with sequence similarity 174 member C)
- FGF9 (fibroblast growth factor 9)
- GNB1L (G protein subunit beta 1 like)
- GNL3LP1 (G protein nucleolar 3 like pseudogene 1)
- GSDME (gasdermin E)
- H1-6 (H1.6 linker histone, cluster member)
- H2AC13 (H2A clustered histone 13)
- H2AC18 (H2A clustered histone 18)
- HERC6 (HECT and RLD domain containing E3 ubiquitin protein ligase family member 6)
- HROB (homologous recombination factor with OB-fold)
- IFIT2 (interferon induced protein with tetratricopeptide repeats 2)
- IGF2BP2 (insulin like growth factor 2 mRNA binding protein 2)
- KCNK5 (potassium two pore domain channel subfamily K member 5)
- KCNMB3 (potassium calcium-activated channel subfamily M regulatory beta subunit 3)
- KLF7 (KLF transcription factor 7)
- KLRG1 (killer cell lectin like receptor G1)
- KPTN (kaptin, actin binding protein)
- LINC00115 (long independently transcribed non-coding RNA 115)
- LLGL2 (LLGL scribble cell polarity complex component 2)
- LNPEP (leucyl and cystinyl aminopeptidase)
- LOC729164
- MAGEB2 (MAGE family member B2)
- MAGEF1 (MAGE family member F1)
- MAP3K1 (mitogen-activated protein kinase kinase kinase 1)
- MATK (megakaryocyte-associated tyrosine kinase)
- MCMBP (minichromosome maintenance complex binding protein)
- MICOS10P1 (MICOS10 pseudogene 1)
- MLYCD (malonyl-CoA decarboxylase)
- MRTFB (myocardin related transcription factor B)
- MTERF4 (mitochondrial transcription termination factor 4)
- MVD (mevalonate diphosphate decarboxylase)
- MYBPH (myosin binding protein H)
- NOL10 (nucleolar protein 10)
- NUDT2 (nudix hydrolase 2)
- OR7E47P (olfactory receptor family 7 subfamily E member 47 pseudogene)
- PAQR4 (progestin and adipoQ receptor family member 4)
- PCOLCE2 (procollagen C-endopeptidase enhancer 2)
- PDLIM1 (PDZ and LIM domain 1)
- PTH2R (parathyroid hormone 2 receptor)
- PYGB (glycogen phosphorylase B)
- RELB (RELB proto-oncogene, NF-kB subunit)
- RHBDF2 (rhomboid 5 homolog 2)
- RNF126P1 (ring finger protein 126 pseudogene 1)
- RTL8A (retrotransposon Gag like 8A)
- SGMS1 (sphingomyelin synthase 1)
- SLAMF7 (SLAM family member 7)
- SLC16A7 (solute carrier family 16 member 7)
- SLC35F6 (solute carrier family 35 member F6)
- SLC7A2 (solute carrier family 7 member 2)
- SNHG20 (small nucleolar RNA host gene 20)
- SP1 (Sp1 transcription factor)
- SPAG4 (sperm associated antigen 4)
- SPR (sepiapterin reductase)
- STX1A (syntaxin 1A)
- SYCP2 (synaptonemal complex protein 2)
- TBXAS1 (thromboxane A synthase 1)
- TCTN1 (tectonic family member 1)
- TESK1 (testis associated actin remodelling kinase 1)
- THEM6 (thioesterase superfamily member 6)
- TLR6 (toll like receptor 6)
- TMEM242 (transmembrane protein 242)
- TRAPPC14 (trafficking protein particle complex subunit 14)
- TSC22D4 (TSC22 domain family member 4)
- TSPAN32 (tetraspanin 32)
- TSPOAP1 (TSPO associated protein 1)
- TUBA3D (tubulin alpha 3d)
- VNN1 (vanin 1)
- VPS54 (VPS54 subunit of GARP complex)
- ZC4H2 (zinc finger C4H2-type containing)
- ZNF10 (zinc finger protein 10)
- ZNF250 (zinc finger protein 250)
- ZNF428 (zinc finger protein 428)
- ZNF701 (zinc finger protein 701)
- ZNF770 (zinc finger protein 770)
